Organism: Homo sapiens
Source: Enrichr library LINCS L1000 Chem Pert
Set type: genes differentially expressed after treatment with a drug or compound
Resource: https://clue.io/

Up-regulated or higher (20):
ADH5, ATXN10, APEH, AURKA, CBLL1, FBXO11, IFT81, IGHM, IGFBP1, ATF4, EP400, CASP10, COL1A1, AK2, CLTA, DUSP22, CHKB, CLN5, CIZ1, NOTCH1

Down-regulated or lower (1):
- CALU (calumenin)

Gene list: CPC002 PC3 24H-pimozide-10.0
